Gene list: GSE99875 2 V 0 EVEROLIMUS HUMAN
Species: Homo sapiens
Database: Enrichr library RummaGEO DrugPerturbations 2025
Study: GSE99875
Set type: genes differentially expressed after treatment with a drug or compound
Resource: https://rummageo.com/

Up-regulated or higher (1829):
SMURF1 MOK ALG10B KREMEN1 SLCO5A1 FGD6 KCNJ15 FRAT1 CLSTN1 GAS6 ZFHX3 EFEMP1 AOX1 IL4R ZNFX1 ALOX5AP MYEOV EIF4H TRNAU1AP TUBB2A DNAJB2 MYCT1 KLC3 CCDC15 GCSAM
PNPLA8 AMZ1 AXL CDH2 CTC1 WDR35 RELL1 CHST11 WNT5A URGCP TMBIM1 CMTM4 PDCD1LG2 DDX59 CALD1 SH2D5 MBNL2 IFT56 TNFRSF10B LOX CBFB TMEM63B ANXA2 CDA JCAD
CLDN4 SLFN5 CALM1 FLOT2 ZNF667 RCC2 GJB2 BCL2A1 TMEM92 ROBO3 BBS12 SPSB3 RFTN1 CCL20 MAP3K4 ADAM15 XBP1 MRPL15 CCDC88C CXCL2 RHOF ECI2 GOLIM4 KCTD10 CD44
ANPEP ILK CTPS1 KCNK3 ARHGAP21 KATNB1 SLC7A1 IL18R1 TTC7A HMGN4 NCS1 CYTH1 UGCG CDC14A TOP1MT HGSNAT LRRC8A PRELID1 SLC39A8 ATF3 SPHK1 TXNRD1 TK2 AKAP13 RCAN1
CORO7-PAM16 MYBL1 COLGALT1 C9orf72 PLEKHF1 DGKI TGFBR1 PXMP2 WDR47 INO80D FAM219A CYP1A1 SLC25A4 SLC43A1 MCM5 DDR1 SERPINA6 TFRC CBX2 CXorf38 IMPACT XAF1 CARD11 STX2 YIPF4
PTHLH EML2 INSIG2 MICB TJP2 CNOT9 PPP1R3B VCL CANT1 ZNF699 KRT18 SLC41A2 CBX6 WSB2 CDC42SE2 MTSS1 CTNNA1 CNDP2 NUB1 PSEN1 MCFD2 MLLT6 PEA15 SLC43A3 IGSF3
NDST2 ITSN2 HOMER2 ANKLE2 IER5 TRIM47 NR4A1 SLC35E3 FERMT2 BTC SDC4 HERPUD1 DIXDC1 IFNAR1 MAP1LC3B CXCL5 MAP3K3 TRPC4 CAPN2 CCL2 LIMA1 RGPD6 LIF ABHD17C MALT1
MARCHF3 NCEH1 GOLM1 ZEB2 PHLPP2 SEMA3C SMCO3 ENO1 CDCA4 EPPK1 ARL2BP CLDN12 PLEKHB2 SLC8B1 WSCD1 AFAP1 RORA CORO1C THSD1 VNN1 KCNIP1 SEL1L3 TSPAN3 SLC38A2 SAA2
FOXK1 SERINC3 ATP6V1B2 TGIF1 CAVIN1 MAFG FOXL1 CMAS IL15RA IQCJ-SCHIP1 CNEP1R1 FBXO31 LDLRAD3 QSOX2 GMIP DNAJC10 CPNE2 H6PD MMP24 RFT1 RASSF4 MTURN TNFAIP8 C11orf68 GOLGA7B
VGLL4 ATXN3 SIK2 DNTTIP1 S1PR3 PRELID2 RNF139 ARID3B LRP12 SVIL ESYT2 ZFP30 INHBB NLRP3 E2F1 PLXNA3 AMOTL2 PI4K2B SLMAP CYB561 RAPGEF1 TRUB2 COTL1 TBC1D4 SLC35F5
RAB3IP DUSP18 EEF2 ARNT2 YIPF6 NFKBIA CHST7 WDR48 PLEKHA3 DENND3 MMP14 YWHAQ CFAP157 ZNF641 ELOVL1 PDCD5 UBE2Q2 PTPRK GFRA1 ACTR3 NBPF14 THBD SLC22A4 FMN1 GSDME
STK10 GNAI2 IL1RAP KCNMA1 DEF8 ZDHHC9 PLK3 CTNND1 UBALD2 MAPK8 GPATCH2L GALNT18 THBS1 SYNGAP1 ABCC10 BZW2 ZMIZ2 FABP5 SGMS2 TMEM178B GAB2 RFLNB ZBTB10 TLCD3A TMEM52B
DUSP22 NANOS1 BASP1 MGAT4B GPR176 PARP12 HSPB8 SNX24 RAB21 PAQR3 TNFRSF11A RACK1 RHBDF1 B3GALNT1 SQSTM1 LRRC8C NSMF ZNF696 RNF19B MARVELD1 ADORA2B TGFB1I1 ANKRD28 MAMDC2 BBC3
TLL1 FICD CHMP6 KIAA1217 ATP11A SPATA33 HSPA5 CCDC126 SMAD3 MXI1 YWHAH UXS1 NIP7 TAFA3 OSMR MTAP F2RL1 HDGFL3 CORO2B TRA2A LYPD6 LPXN EFNB1 ERC2 CSF2RB
PTGFR LRRC8B BIRC3 AHR CCDC93 TRIP13 PALLD PARP1 GPR157 CTSW INPP5K LOXL2 OGFRL1 IRGQ KCNS3 LGALS3 ZC3H12C PIEZO1 UBL3 MYH9 KCNK1 CD151 FLNB NKX3-1 TTL
CCNYL1 CLIP1 ANXA3 KIAA0040 STAP2 RHOQ HIVEP2 ZNF697 CSGALNACT2 ZDHHC7 CDC42EP2 NLN NBPF20 ATL3 PDLIM1 AKAP12 PLEKHA1 EMP1 LIMS1 CSF1 GBP1 ARF1 CDV3 MANF GBP4
TMEM165 GPSM1 SUN2 ITGA2 STEAP3 GTPBP2 KDM7A FKBP1A MBTPS2 CHMP1B LATS2 RANGAP1 ACAA2 HSP90B1 RPGR FKTN NRP2 MFSD6 TNFAIP1 SLC38A9 STX1A JOSD1 KLC1 CRTAC1 ZNF25
WIPI2 SLC25A19 IFNGR2 N4BP3 ZC2HC1A BICD2 DGKG FCHSD2 SLC16A9 ERAP1 GLYCTK GALNT3 INHBA MTMR2 TNIP2 TRIM36 KLF12 CALR PYGL SEPTIN8 ICAM1 STC2 RBM19 WEE1 KLHL36
SAV1 TGFA SLC41A3 RICTOR DOCK4 ETV6 CLIC4 MARCHF8 PAQR8 VPS26C FBXL20 ISM1 CERS6 AKNA APPL2 COL4A2 SLC35B4 SH3RF2 KRT15 A4GALT ZBTB8A VEGFC CAV2 OTUD5 MORC4
RELA TLN1 RAB7A UBIAD1 GPR180 RNASE7 NUS1 PPIF ZNF23 HMGA1 RRAGC SPRED1 DCLRE1B HELZ2 NAMPT PHB1 GLS2 LGALS8 ARHGAP27 TCP11L1 ANXA6 OXSR1 SCARB2 NIPA1 ZFPM2
CMTM7 SLC25A22 DUSP3 ZC3H12A AP1M1 TGM5 RNF144A RAI1 ARHGEF40 STAT6 NBPF10 ABI1 LACTB SLC9D1 RBM3 FOXC2 DUS4L-BCAP29 LAMA1 EIF6 KYNU SPAG9 FZD1 SLC25A37 SLC5A6 IFNAR2
PPT1 TM4SF1 RAD51D ZNF778 CD40 KIFC3 CABLES1 CCBE1 AHNAK2 SERPINB8 MYADM HYCC1 DCBLD1 ACSL5 TMEM132A YEATS2 NEDD4L FUCA1 FRAT2 EFL1 PTPRF SAMD4A FUS TNFRSF10A OAF
FOSL1 EEF1D SMYD2 CTHRC1 TMEM250 UBE2D4 EI24 ULK2 USP53 ARMC9 SPAG1 FAAP100 PTPRJ CREB3L4 CTSZ MAP3K8 SOAT1 BTN2A2 CCDC50 MBTPS1 SLC27A4 PLD2 DNAAF9 PRIMA1 SGK1
RBM38 TOMM34 PFKP DENND5A TFB1M DUSP5 SGPL1 PTPRB ULBP2 EML5 NUAK2 POGK RTL6 ROBO4 TUBB3 STK17B RIMKLB CHMP4C CALM2 EXT1 SPRING1 RNF144B CBR3 CCDC47 AFAP1L1
COL6A3 SLC25A43 G3BP1 ANKRD27 FMNL3 PPIB IL11 FOXO1 PXDC1 INSYN2B STYK1 ZXDB SLCO4A1 EVA1A PPP3CA RASGEF1B ZYX KLHL5 ATP1B3 ISOC1 ITPRIP ELL2 NCF2 AOPEP LZTFL1
LACC1 FAM234B PIM3 ACOT7 PRXL2B CTDSP1 CD274 PTTG1IP TXN2 MOB2 GPR161 LASP1 DPY19L1 AKR1B1 SLC39A10 CASP3 ICOSLG ENDOD1 TICAM1 CGAS ARHGDIB MOGAT1 MSN ACOT9 LONP1
TMEM87A FN1 SLC25A21 TLNRD1 ARF6 SIPA1L3 ARFRP1 CSNK1E ZNF443 PPP1R14C FAM241B HDAC9 UBD UTP25 ECE1 MAFK ARHGEF2 INAVA CDC42EP3 EREG SLC29A1 FECH KLF6 LPGAT1 ZBTB34
PODXL VEZT ZNRD2 JUN AGAP3 MSX1 RHOC ATG16L2 SLC37A2 AREG ATP8A2 CD58 POTEF TRIM25 PML ARSG BTN3A1 FAM20B MCOLN3 ATP9A ZNF707 TTC5 C2CD2L SUN1 RBM12
YWHAG NBPF26 TLE3 RASGRP1 SLC38A1 DLST TMEM243 DPYSL2 LPP CLN5 SBDS WIPI1 PINLYP TRIM8 MYC WDR45 MCL1 PLXNA1 EXTL3 ABL1 ADAM12 SLC12A7 NHSL3 KIFAP3 IRF2
IFIH1 KDSR ACADVL PRKCSH CASTOR1 SGCB CCPG1 C2CD2 SLC35A5 DRAP1 CERK ZNF267 DDAH1 TRAF3 COPS7A FURIN CD276 DCLK2 ETS1 CRLS1 BMAL2 USP48 GPCPD1 SACK1H EPHA2
SCARF1 VAV2 TUBB EPG5 PCMTD2 B3GNT5 ICMT TANK UBL4A YWHAZ CREBRF PAWR DRAM1 PPCDC PPFIBP1 HHAT GARRE1 MGLL RAB35 ABTB1 MCUR1 TGM2 LRP8 GNA13 AGPAT3
BMPR1B ABCA5 CLN6 CD177 TPD52L2 PPARD ETV3 CLIC1 TSNARE1 MEOX1 SH3PXD2B FLVCR2 PERP COL12A1 ANTXR2 PPP1R15A NFKB1 FXN RC3H2 ZBED1 GXYLT1 PSMC3IP RHOBTB1 ST3GAL4 TRIO
HNRNPAB GPR3 MEAF6 SEC14L1 CLDND1 MYOF COL7A1 NOCT MYORG RNF19A CCDC9B ABCC9 SNAPC4 RAI14 NFKBIE TRIM56 TMEM87B STARD13 PPP2R1B ACTG1 TCF19 PDCD4 PARVA QDPR SOWAHC
EPHB2 CHST15 NUAK1 TUBA1B ATP13A3 SYNE1 ARHGAP42 ITGAV CCDC112 SLC20A2 PIP4K2C CCNG2 SLC4A7 TFE3 DUSP4 GBP2 HBP1 SLC43A2 SFXN3 CD55 SEMA4C TM4SF19 CHSY1 CANX PDIA6
SERPINB2 CNPPD1 LRP11 GABPB1 MEF2D HNRNPC EIF1 ARHGEF28 TNFAIP2 VIM SCRN1 NDST1 PANX1 AGO2 ACVR2B TMBIM6 KRT79 PTPRE RAD51 POMGNT1 SYPL1 NECAP2 STEAP1B GPR15 PDLIM5
GRAMD1A C12orf75 ADAMTS9 APP STPG1 AKAP1 CXCL1 ATXN1 TAPBP SCARA3 ANKRD1 RELB FGF5 FNDC3B SLC15A4 DPYSL3 ANO9 C1orf198 TRIM14 KIF3C AMMECR1L EFCAB14 P4HA2 NRG1 DNAJB6
ZNF212 RTKN FSTL1 MMGT1 GLIPR1 NEMP1 AKT1 SLC2A3 MAP3K10 RASEF PLEK2 QTMAN ZCCHC24 TMX4 ARL8A DKK3 CDYL2 RNF44 PTGER4 COXFA4L3 INF2 E2F7 LRRC57 KLF5 OTUD4
SMIM29 KLHL29 THOC5 TNFRSF11B CHEK2 TMEM51 PRSS23 LAYN HPS4 ENTPD5 SLC26A2 PEDS1 CCNE2 PTGS2 HNF4G TBX3 FBXL6 ABTB2 USP4 TNIP1 ITGB1BP1 HMGA2 COL16A1 NCR3LG1 ANKRD13A
ANKRD46 MFHAS1 PHLDA1 GPAT4 CCDC107 ASB1 KCNC4 CADM1 ENTPD6 CDCP1 RBPJ ZNF142 RAB22A UNG ARPC4-TTLL3 GPD2 MAPRE1 RPIA EFNB2 BRD9 PPP1R18 TAF4B DHDDS HBEGF BACE2
LIMD2 WWC1 ERFE CD82 DYNC1H1 KCNN4 ALS2CL GYPC CCN3 PTRH1 CLEC4E CTTNBP2NL PLCL1 SECISBP2 PLAU CMTM3 FUT4 PLOD3 VCAM1 CAP1 SLC35G2 CXCL3 SCG5 SEMA7A SPOCD1
TLR2 CAPRIN2 SH3BP5L ATG13 CREB3L2 WDR1 DCBLD2 TAGLN2 CTTN FNBP1L ZNF217 SPCS3 EZH1 CNN2 TTC13 CRAMP1 LHFPL6 ZNRF2 BTG3 SLC16A12 NAB1 CD83 PLAUR ZNF664 CREBL2
CACHD1 TRAF5 FMNL1 BRD3 SPPL2A MEAK7 FAM177A1 TPCN1 NRIP3 MAPK11 CAMSAP1 IRAK2 CYP2U1 SOD2 SZRD1 ZBTB21 EEF1A1 DLC1 SERPINE1 AHCY PRRC2B MRPS24 TFDP1 MEF2A TAB3
RHEBL1 SKI PNMA2 CXCL8 PAQR4 SERINC1 ITGB5 GOLT1B OSBPL3 VPS25 PDIA3 AKT3 PTBP3 RC3H1 JARID2 SYDE1 DNAJB9 EIF4EBP2 IKBKB ITGB3 AMIGO2 GNB1 NAA80 SDCBP STK39
CCDC127 CCNE1 LTA FASN LRIG1 RUSC2 DNAH17 RAPH1 EVPL REEP5 TNFAIP3 FRS3 LTBP3 ZNF33B ROCK2 KATNAL1 BSDC1 NOTCH2NLB TIFA SGPP2 NEDD9 TRAF4 TAPBPL MEF2C NAV3
L1CAM WBP4 ABR MAST4 DOCK2 HAGH PSD3 RNMT ITPRIPL2 RASSF2 IFRD2 SERPINA1 PDIA4 FBXO33 IER3 INPP5E BRIP1 BHLHE41 RHEB ETV4 GDPD5 STOML1 KLHL24 SLC31A2 ENTPD7
STX4 MEX3B CITED4 MIF4GD TRIM16 SLC25A25 PLGRKT TPRG1L B4GALT1 ELOA CDC42SE1 UBC B3GNT7 SYBU TMEM106A VXN MYL12A LAMB1 SUCO SLC49A4 MELTF PLPP6 IL15 FAM107B MINDY3
DNAJC9 SLC16A1 SAMD10 CHTF8 MTFP1 CRISPLD2 TIPARP USP43 ALDH1A3 KDELR3 PITPNB RAB3B TMTC4 AZIN1 ARF4 SQOR MTMR3 LOC102724428 TMEM43 MICALL1 GFPT2 ENAH SUSD6 RTL10 MAPK7
DOK7 KLF4 FBXO48 CCRL2 ANKRD37 ATP2B1 FBXO25 EDN1 TNFRSF12A PALM2AKAP2 CTSL NFKB2 EHD4 PDK4 ELOVL7 RND3 ITPR2 HIVEP1 MAP3K7CL KCNH8 TRIM21 HYI CD47 PID1 HS6ST1
ANXA5 TPM1 EAPP ARRB1 ZNF33A MT1E NFX1 TNF CLPTM1L EFNA1 AP1AR DOCK5 MUS81 GALNT2 STAT5A HMOX1 HERPUD2 FERMT1 ELK4 TET3 SHISAL1 PPM1H PTCH1 BNIP3L SLC23A1
GPR137B MFSD2A IL32 RFFL HSPBAP1 PSMD2 HRNR PROSER2 LPIN2 OCIAD2 DLX1 SERPINB7 KCTD9 CHST2 UBASH3B SSR3 CYREN DAB2IP TNS3 SOCS1 NPAT SERTAD4 TRPM7 PTPN21 COPS8
TBC1D9 ALDH1B1 TEPSIN NIPAL2 BID JMY EIF5AL1 UBTD2 CDK6 FBXO4 PLEKHO2 IL12A DCTD GLIPR2 LRRN4 LZTR1 SOCS3 GJA3 TXNDC15 C6orf62 TMEM62 SLC11A2 RASA2 TM9SF3 DGCR8
NABP1 MAX TRIM9 SRXN1 ARPC5 ACSL4 ZNF282 F3 SLC9A8 SLC39A6 DBNDD2 SHC3 CSRP1 ATP1A4 EHD1 DAPK3 DUSP14 RPS6KA5 HDAC5 TFAP4 KLF13 GALNT11 RGS3 NFKBID IL7R
FAM76A RRAS2 TTC9 SPRY2 MFSD1 AGO4 PPP4R4 PSKH1 ATL1 APOBEC3B REXO2 SMAGP DUSP6 PRKCD TRPA1 SGSH RNF13 ERICH1 LAMC1 NBPF12 RRP12 TYRO3 ARPC2 FZD6 TUBB2B
RUNX1 PDGFC SH3GLB2 OAS3 ZNF706 ITGA5 HROB GADD45A WDR91 SACS SUSD1 TMOD2 TRAF1 ALPK2 HLA-E SLC39A14 CFLAR FCHO2 PIK3CA CYLD ZCCHC14 DIAPH1 RNASEH2A WDTC1 SSH1
GPR68 MCAM ERN1 NQO1 ADCY8 ARHGEF37 P3H2 MCM7 GNG12 RSU1 CDC42EP4 BMPER ZFP36L2 ZBTB9 L3MBTL4 MOB3C PDLIM7 VANGL1 UAP1 RCHY1 UBE2Z SLC35C1 SYNGR2 ITGA3 CNOT12
AP4M1 MB21D2 RHBDF2 MAML2 CD69 TSG101 TSPAN14 HS3ST1 ARF3 HECA MARCHF4 RASSF3 DSTN ADO BIRC2 SH3GL3 VASP TAX1BP3 LIMS2 CLNS1A OPTN SH2B3 HS1BP3 DOCK10 TCAF2
GJD3 VPS37C BAMBI SNX9 IQGAP3 VOPP1 NFE2L1 SPECC1 SLC35G1 ADPRS UNKL TP53BP2 PISD CX3CL1 CREB5 RNASE13 PRDM8 LAMB3 YBX3 STARD10 FZD7 BLCAP OXTR TMEM158 NXN
ZNF783 EXT2 ZNF449 KLF10 PLLP NRBP2 PTPN9 SYF2 PTK2 CDKN2D ANXA8L1 SETD7 TUBA4A PPTC7 ZNF496 DCAF12 CLDN1 SLC17A5 GPRIN2 ZC3H12D CAMKK2 RALA RBMS1 LAMC2 PHLDB2
ADIPOR1 BPNT2 MAFF COQ8A SLC12A4 ADCK2 EIF4A1 TNNC1 CREG1 ASPH SLC30A7 APLF SAMD9L TDRD7 SEC14L3 TOR1A CSF2 PRMT1 NOD1 DEGS1 TMED10 ORMDL3 SERPINE2 NINJ1 ARAP2
CCNI SRF COL4A1 TPRA1 BTG2 NCOR2 TMED2 SRD5A1 CCNJL CCDC28A CYFIP1 SHISA2 TTC4 PTPN18 TUFT1 MSANTD3 IL18 NAB2 LAPTM4B SMURF2 MANEAL ABCB10 PARP8 ATP8B1 SGTB
TNFRSF9 MT2A PTPN12 ADAM17 RPN1 SGMS1 PMEPA1 MT1X CHIC2 ABLIM1 SLC1A4 TMEM164 HEG1 G0S2 NEGR1 FSCN1 TMED4 SLC37A3 ADAMTS5 PYCR3 PGM2L1 GFUS GANAB CHMP4B SLC19A2
PFAS PTX3 ANO6 SINHCAF MARF1 MAP4K5 ELMO2 PHC2 MARCHF2 C3orf52 HYOU1 MAP2K3 IKBKE TOM1 CCN2 EIF3D RIPK4 NFE2L3 GPN1 OTUD1 CRIM1 UNC5B MSANTD3-TMEFF1 ZDHHC18 ATF6
ARRDC4 MAP4K4 MXRA7 CPT1A NDUFAF6 GPR37L1 SLAMF8 GOPC FMNL2 ITGB1 CCND1 MICAL2 CDS2 ANKH BMP2 CDC45 DHX34 NUP62 ABL2 TWNK CNN3 IRF2BP2 TPM3 CAPZB MAP3K5
ETV1 TMEM50A CCNJ FLII HIVEP3 SEPSECS TGFB2 LIPG PCNX4 PRPSAP1 KLHL21 FAM171A1 ATP13A2 KLHL42 ACKR3 AIDA RFX5 RNF24 RMI2 PACSIN2 FAM167A ANGPTL4 TMEM123 SPG7 TOX4
NEDD4 MGAT5 IL4I1 MTMR14 LTB TLR4 PHLDA2 PIGA USB1 CD59 ERO1A TXNDC5 JAK1 SIN3A IL6 SWAP70 C1QTNF1 KLF7 UBE2B MSRB3 RPL4 PGM2 DNMBP YIPF5 HOXD1
MMD MAMLD1 ITGA6 ARHGAP22 TCF7L2 SPTBN1 MAF1 FOXD1 S1PR2 FAM241A RETREG3 EDEM1 TOMM20 USP36 ADAMTS1 F2R TOR1B METTL1 ABHD11 ITPR3 IQGAP1 STX11 FBXO32 PACS1 NATD1
CCDC80 CLIP2 CCDC82 MAP1B FOXC1 UBE2E2 ADAMTS16 SPRED2 NBPF8 RUSC1 FPGS RAN BCL2L1 LCAT TNFSF10 UBALD1 KRTAP2-3 ADGRE5 P2RX4 CLCN4 CHRNA1 JPH2 FRMD6 LSM11 CMTM6
PMAIP1 NT5E PWP1 PRXL2C RASA3 RIGI SEMA4F CCNDBP1 TRIM65 FLNA MPP3 ADAM19 SLU7 ZDHHC23 ENC1 PNKD TIMP2 SFT2D2 TMEM109 DNAH5 SYNC PPP3CC PKIA YWHAB RAD54L
AMPD3 FSTL3 PDPR CAV1 PLEC ZNF367 GPRC5A OTUB2 ACTR3B ZSWIM4 ACTN1 INPP5A UCHL1 RGMB RASSF8 IRF1 ARHGEF7 TCTN2 SLC37A1 SELENOS PTPRN2 TRIM55 SPRY4 TFPI2 CALU
POMK GMNN SPRYD3 DPH1 GCH1 CKAP4 ADGRA3 STK40 BAG6 SLC39A13 TRIM35 FBXL4 SPINT1 SLC35H1 RCAN3 NEXN IL1R1 RCN1 PLEKHM1 OGA IKZF5 RANBP1 RAP1B GTF2A1 RETREG1
SLC71A2 ITPA ARRDC2 TSPAN5 TPM4 DUSP12 NAV2 ZNF175 ERO1B STK38L GADD45B PTPRR KLF11 POLR3D ENTPD4 DGKD NIBAN1 DNPEP FN3KRP PBX4 RAB6A QSOX1 PAX8 SPOPL METTL8
ULK3 KCTD11 USP12 PINK1 COL27A1 AGTPBP1 ZFP28 BOK SRPK1 BCAR3 SEC14L2 ERGIC1 WTAP SERTAD2 ARHGAP31 DTX3L ZFTA LRRFIP1 TMEM185B SLC2A6 SLC30A1 NIPAL3 RETSAT QRFP ABLIM3
SLC28A3 NBPF15 PPA1 GNA12 ZEB1 DLGAP4 MYO1E TUBB6 HAPLN3 TTC19 ZNF319 B3GLCT RNASE1 DENND11 SLC20A1 KBTBD2 KIFBP ZNF623 ADCY9 WDR11 LRIG3 SIGLEC15 TES SLC36A1 ETV5
NBPF19 MICOS10-NBL1 LONRF1 PKN2

Down-regulated or lower (848):
AAK1, AARS1, AASS, ABCA1, ABCA12, ABCC1, ABCC2, ABCD1, ABCD3, ABHD17B, ACACA, ACAD11, ACBD5, ACIN1, ACOT13, ACSL3, ACSS2, ACTR3C, ADAMTS15, ADGRL2, ADIPOR2, ADM, ADNP, ADORA1, AFF1,
AFG3L2, AGFG2, AGL, AIG1, AKAP8, AKAP8L, ALDH18A1, ALDH3A2, ALKBH5, ALPK1, AMMECR1, AMPD2, ANAPC7, ANKMY2, ANKRD10, ANO3, ANP32A, APLN, APPBP2, ARFIP2, ARGLU1, ARHGAP24, ARHGAP35, ARHGAP6, ARHGEF6,
ARL14EPL, ARL4C, ARRDC3, ARSL, ARTN, ASAP3, ASCC1, ASF1A, ASPM, ATF4, ATG4C, ATM, ATOH8, ATP23, ATP8A1, ATP8B3, AURKA, B3GALT5, BAG2, BAIAP2, BCL2L11, BCL2L15, BCL3, BCL7A, BCO1,
BIN1, BIRC5, BIVM, BLMH, BORA, BRD8, BRINP1, BRWD3, BTBD7, BUB1, C11orf86, C18orf63, C1orf116, C1QL4, C21orf58, C2CD3, C2CD4C, C4orf33, CA2, CADPS2, CAMK2N1, CAPN5, CARD10, CARD8, CARMIL1,
CARS1, CASP9, CASTOR2, CCAR1, CCDC136, CCDC14, CCDC146, CCDC150, CCDC18, CCDC198, CCDC6, CCDC85C, CCHCR1, CCNB1, CCNB2, CCNH, CD24, CDAN1, CDC20, CDCA3, CDCA8, CDH6, CDKL5, CDKN2C, CDKN3,
CEP20, CEP43, CEP70, CFAP221, CFAP44, CHAC1, CHD3, CHEK2, CHKA, CHORDC1, CHST9, CIART, CITED2, CLCN6, CLK3, CMIP, CNKSR3, CNOT11, CNTNAP3, COASY, COBLL1, COG4, COL4A5, CSNK1D, CSPP1,
CSRNP3, CTSK, CUL1, CUL3, CYB5B, CYP1B1, CYP26B1, CYP27B1, CYP2E1, CYP51A1, DAB2, DAPK1, DAXX, DBF4, DBF4B, DBH, DCAF5, DCAF6, DCUN1D3, DDIT3, DDIT4, DDX17, DENND1C, DENND5B, DEPDC1,
DEPDC1B, DHCR24, DHCR7, DHRS3, DHRS9, DLG1, DLGAP5, DMAP1, DNAJA2, DNAJA3, DNAJB12, DNAJB13, DNAJB5, DNAJC2, DNAJC22, DNHD1, DNM2, DOCK3, DONSON, DUS2, DVL2, DYNLL1, DZIP3, E2F8, EDN2,
EFHB, EGF, EGFL7, EGLN3, EHBP1, EHHADH, EHMT2, EIF2B4, EIF2S2, EIF4ENIF1, ELF3, ELFN1, ELFN2, ELMOD3, ELOVL6, EPAS1, EPB41L1, EPB41L5, EPHA4, EPM2AIP1, EPS15L1, ERCC5, ERRFI1, ERV3-1, ESPNL,
EVI2A, EXOSC8, EZH2, FADS2, FAM117A, FAM13A, FAM149A, FAM168A, FAM199X, FAM20C, FAM53B, FAM53C, FAM90A24, FASN, FAT4, FBH1, FBXL19, FBXO17, FBXO27, FBXO42, FBXO43, FDFT1, FGFR2, FHDC1, FHOD1,
FIP1L1, FLOT1, FNBP4, FRK, FRMD4B, FTO, FTSJ3, GAL3ST1, GALNT9, GAS2L3, GBE1, GCNT1, GGA2, GGPS1, GGT5, GJA1, GLCCI1, GLIS2, GMNC, GNL3, GOSR2, GPR137C, GPRIN3, GPT2, GPX8,
GSE1, GSR, GTF2I, GTF2IRD1, GTF3C1, GUCY1A1, GUCY1B1, HDAC6, HECW1, HERC4, HEXIM1, HEXIM2, HEY1, HGD, HHIPL2, HLTF, HMCES, HMGCR, HMGCS1, HNF1B, HOGA1, HOXA10, HOXA2, HOXA3, HOXA4,
HOXA9, HOXB3, HOXB5, HOXB8, HOXC6, HP1BP3, HPS3, HSD17B7, HSF2, HSPA14, HSPA4L, ID1, ID2, ID3, IDH1, IDI1, IFI16, IFI44, IFI44L, IFIT1, IFT81, IGFBP3, IL21R, ILF2, ILRUN,
IMPA2, INSIG1, INTS10, INTS3, INTS6, INTS8, INVS, IP6K2, IPO13, IQCE, IRS2, IRX5, ITPR1, ITSN1, JADE1, JMJD6, KALRN, KANK2, KANSL1L, KANSL3, KAT8, KAZN, KCNJ16, KCTD14, KDM4A,
KDM5D, KHDC4, KIAA0513, KIAA1671, KIAA1958, KIF18B, KIF20A, KIF20B, KIF2C, KITLG, KLHL14, KLHL4, KNSTRN, KPNA2, KRCC1, L2HGDH, L3HYPDH, LACTB2, LBHD1, LDB2, LDHA, LDLR, LEO1, LGR4, LIN7A,
LINC02798, LIPC, LLGL1, LMAN2L, LMBR1, LNX1, LOC102724560, LPCAT1, LPCAT3, LPIN1, LRCH2, LRRC37A3, LRRC41, LRRC42, LUC7L2, LUC7L3, LYRM2, MAF, MAGED1, MAP2K6, MAP3K1, MAP3K12, MAP3K21, MAP7D2, MAPKAPK3,
MARK3, MARS1, MAT2A, MAVS, MBD5, MBD6, MCTP1, MCU, MECOM, MEIS2, MEX3A, MFF, MFNG, MID1IP1, MITF, MKNK2, MLLT1, MLXIP, MMADHC, MON2, MPC2, MPG, MPHOSPH9, MRAS, MRI1,
MRPL32, MRPL44, MRPL49, MRPL50, MSMO1, MTA2, MTERF2, MTF2, MTHFR, MTRF1, MTSS2, MTUS1, MUSK, MVK, MYLIP, MYO18A, MYO7A, NAA16, NAPEPLD, NASP, NCAPD2, NCKAP5, NDC80, NDUFAF7, NEBL,
NEIL3, NFIA, NFIL3, NFS1, NHERF1, NKTR, NLGN2, NLRP4, NPEPPS, NPPC, NPY1R, NR1D1, NR1H4, NR2F2, NR3C1, NR6A1, NRDC, NREP, NRIP1, NRP1, NSDHL, NSF, NSUN4, NUDT16, NUDT6,
NUF2, NUP37, NUP42, NUPR1, NUSAP1, OASL, ODR4, OGG1, OPN3, OSBPL5, OSBPL7, OSGIN2, OTUD3, OXR1, PANK1, PARP2, PARP9, PARPBP, PATJ, PAXBP1, PBK, PBX2, PCBP1, PCDHA4, PCSK5,
PCYT2, PDP2, PDSS2, PDXDC1, PDZK1, PEAR1, PELI1, PER1, PER2, PER3, PEX6, PFKFB3, PFKFB4, PGRMC2, PHACTR4, PHF21A, PHF23, PHKA2, PHOSPHO1, PIF1, PIK3C2B, PIK3R1, PIK3R3, PIMREG, PITPNM2,
PITX2, PLAC8, PLCE1, PLCH1, PLEKHA2, PLEKHA5, PLEKHA7, PLIN2, PLK1, PLPP3, PLRG1, PMS1, PNISR, PNN, PNPLA3, POLE2, POLR1D, POLR2B, PORCN, PPARGC1A, PPFIA3, PPM1L, PPME1, PPP1CC, PPP1R10,
PPP1R15B, PPP1R3C, PPP1R9B, PPP2R2D, PPP4R3A, PPP4R3B, PRAME, PRCC, PRICKLE1, PRICKLE2, PRKAR2A, PRKCSH, PRKRIP1, PROB1, PRP4K, PRPF38A, PRPF38B, PSAT1, PSPH, PSRC1, PTCD3, PTCHD4, PTEN, PTPN13, PTPN4,
PTRH2, PVR, PXK, QPRT, QRSL1, RABGAP1, RABGGTB, RACGAP1, RAD54B, RAD9A, RALGPS2, RANBP6, RANGRF, RAPGEF3, RARA, RASL11A, RASSF3, RBBP6, RBM15B, RBM33, RBM39, RBM4, RBM47, RBM5, RBMX,
RBPMS, RDH11, REC8, REPIN1, RFX3, RHOB, RHOBTB3, RIPK2, RNF10, RNF114, RNF145, RNF213, RNF40, RNPC3, RORA, RPAP2, RPGRIP1L, RPP38, RSAD2, RTN4IP1, RUNX1T1, RXRA, S1PR1, SACK1D, SAFB,
SAFB2, SAMD11, SAP30, SAR1A, SARS1, SC5D, SCD, SCN9A, SCNN1A, SEC14L6, SEC24C, SEC31B, SEC63, SEMA4B, SEMA6A, SEMA6D, SEPHS2, SERPINH1, SESN2, SF3B1, SFRP4, SGK3, SGO2, SH3BP2, SHMT1,
SHOC1, SHOC2, SHOX2, SHROOM4, SIK3, SIM1, SIPA1L2, SIRPA, SKAP2, SKIDA1, SLC17A1, SLC25A2, SLC25A30, SLC25A42, SLC26A6, SLC2A12, SLC31A1, SLC35B3, SLC35F6, SLC44A3, SLC44A4, SLC47A2, SLC48A1, SLC4A1AP, SLC4A4,
SLC6A13, SLC6A6, SLC6A9, SLC7A7, SLITRK4, SLTM, SMAD6, SMAD9, SMARCD3, SMC4, SMIM10L1, SMIM3, SMIM44, SMOX, SMPDL3A, SNAI1, SNAP47, SNRNP40, SNX2, SNX29, SORBS1, SOX12, SPAG5, SPATS2, SPC24,
SQLE, SREBF1, SREK1, SRGAP2, SRP19, SRP68, SRRT, SRSF11, SRSF4, ST3GAL5, STARD4, STAT1, STAT4, STK17A, STK24, STK38, STON2, STRADB, STRIP2, STX16, STX3, STXBP4, SUFU, SUGP2, SULT1A3,
SUOX, SUPT20H, SUPT6H, SYCP2, SYNPO, SYNRG, SYT13, TACC3, TADA2B, TAF12, TAF6L, TAF7, TARS1, TASOR, TBC1D20, TBCK, TBKBP1, TBL1XR1, TBX15, TCERG1, TCF12, TEF, TENT5A, TERF1, TFEB,
THAP11, THRB, TIAL1, TM2D2, TM4SF18, TMEM135, TMEM169, TMEM37, TMEM70, TMEM97, TNFAIP6, TNFRSF1A, TNFSF9, TNIK, TNPO3, TNS2, TOP3B, TP53BP1, TPK1, TPP2, TPST1, TPX2, TRABD2B, TRERF1, TRIB3,
TRIM24, TRIM38, TRIM4, TRIM5, TRIM52, TRIM6-TRIM34, TRMU, TROAP, TSC1, TSC22D2, TSC22D3, TSHZ1, TTC21B, TTC9C, TUBD1, TUG1, TXNL1, UBAP1, UBTF, UGT1A1, UGT1A6, UNC5CL, UQCRFS1, USP2, USP22,
USP39, USP8, VAV3, VEGFA, VEPH1, VLDLR, WDFY3, WDR33, WDR72, YAE1, YARS1, YJEFN3, YTHDF2, YY1AP1, ZBTB12, ZBTB18, ZBTB40, ZBTB47, ZBTB7B, ZC3H11A, ZC3H15, ZC3HC1, ZDHHC11, ZFHX4, ZHX1-C8orf76,
ZHX2, ZKSCAN2, ZMIZ1, ZMYM2, ZMYM3, ZMYND8, ZNF114, ZNF117, ZNF124, ZNF207, ZNF248, ZNF346, ZNF395, ZNF563, ZNF608, ZNF618, ZNF638, ZNF692, ZNF703, ZNF814, ZSCAN30, ZSWIM1, ZWINT
